Gene list: Relapsing-remitting multiple sclerosis (RRMS) PBMC GSE66573
Species: Homo sapiens
Database: Enrichr library RNA-Seq Disease Gene and Drug Signatures from GEO
Study: GSE66573
Set type: genes differentially expressed between conditions of a GEO RNA-seq study
Resource: http://www.ncbi.nlm.nih.gov/geo/

Up-regulated or higher (490):
AC004057, AC010970, AC012314, ADAP1, ADGRE1, AGPAT2, AGRN, AGTRAP, AIF1, AL513122, ALDH3B1, ALDOA, ALOX5AP, AOAH, APOBEC3B, ARF5, ARHGAP9, ARHGDIB, ARPC4, ARRB2, ASGR2, ATP5F1E, ATP5MF, ATP6V0B, ATP6V0D1,
ATP6V0E1, AURKAIP1, B2M, B3GNT8, BBLN, BCKDK, BID, BLOC1S1, BRK1, BRMS1, BST2, C19orf38, C1orf162, C3orf86P, CA4, CA5A, CAMK1, CAPG, CCL5, CCR1, CD14, CD151, CD177, CD300LF, CD52,
CD63, CD68, CDA, CDC42EP2, CDKN1A, CEACAM3, CFD, CFL1, CFP, CHCHD2, CHMP2A, CHST13, CIMAP1B, CLC, CLDN9, CLEC4E, CLIC1, CLTB, CLU, CMPK2, CMTM2, CMTR1, CNPY3, COL18A1, COL9A2,
COPE, COTL1, COX4I1, COX5B, COX6A1, COX6B1, COX8A, CSF2RA, CSF3R, CSRNP1, CST3, CST7, CSTA, CTD-2369P2, CTDSP1, CTSH, CTSW, CXCR1, CYBA, CYP27A1, CYSTM1, DAD1, DDAH2, DEFA1B, DGAT2,
DHX58, DOK3, DPEP2, DRAP1, EIF2AK2, EIF3CL, ELOB, EMP3, EPN1, EPSTI1, ETV7, EVA1B, EXOC3L1, FAM110A, FAM157A, FAU, FCER1G, FCGRT, FES, FFAR2, FGFBP2, FHL3, FLOT1, FLOT2, FOLR3,
FPR1, FTH1, FTL, G6PD, GABARAP, GALK1, GAPDH, GAPT, GATD3, GGT1, GLIPR2, GM2A, GMFG, GNAI2, GNG5, GNLY, GP1BB, GPBAR1, GPR162, GPSM3, GPX1, GPX4, GSN, GSTM1, GSTO1,
GSTP1, GZMB, GZMH, H1-2, H2AC19, H3P6, HBG2, HBM, HCK, HCLS1, HELZ2, HERC5, HERC6, HHLA1, HLA-B, HLA-C, HLA-DPA1, HLA-DQB1, HLA-DRA, HLA-DRB1, HLA-DRB5, HMGB3, HMOX1, HRH2, HSH2D,
ICAM3, IFI30, IFI35, IFI44, IFI44L, IFI6, IFIT1, IFIT2, IFIT3, IFITM1, IFITM2, IFITM3, IGHA1, IGHA2, IGHG2, IGKC, IGKV1-5, IGLC3, IGLL5, IGLV2-14, IL1R2, IL1RN, IMPA2, INAFM1, IRF7,
IRF9, ISG15, ISG20, ITPK1, JCHAIN, JPT1, JUND, LAMP3, LAMTOR4, LAP3, LCN2, LGALS1, LGALS9, LILRA2, LILRA3, LILRA5, LILRA6, LIMD2, LLNLF-173C4, LLNLF-176F2, LRG1, LSP1, LST1, LY6E, LY86,
LYL1, MAP1LC3A, MAP3K11, MAPKAPK3, MBOAT7, MCRIP1, MED25, MLF2, MNDA, MOB3A, MOV10, MPZL1, MSRA, MSRB1, MSRB2, MT-ATP6, MT-CO2, MT-CO3, MT-ND3, MT-ND4, MT2A, MTND2P28, MTRNR2L1, MTRNR2L11, MTRNR2L12,
MTRNR2L6, MTRNR2L8, MTX1, MX1, MX2, MYL12B, MYL6, MYL9, MYO7B, MYOM2, MZT2B, NAGK, NAPA, NAPRT, NAPSB, NCF1, NCF1B, NCF1C, NCF2, NCF4, NDUFB7, NECAB2, NECTIN2, NFAM1, NFE2,
NINJ1, NOP10, NOVA2, NPC2, NRGN, NSFL1C, OAS1, OAS2, OAS3, OASL, OGFR, ORM1, OST4, P2RX1, PARP10, PARP12, PARP14, PARP9, PDLIM7, PF4, PFKFB4, PFN1, PGAP6, PGD, PGLS,
PGLYRP1, PHC2, PHOSPHO1, PI3, PILRA, PLB1, PLEKHO1, PLSCR1, PML, POLR2J, PPBP, PPCDC, PPP1R11, PPP4C, PRDX5, PRELID1, PRKD2, PRMT2IP, PRR13, PSENEN, PSMB10, PSMB3, PSMB8, PSMB9, PSME1,
PTP4A3, PTPRN2, PWP2, PYCARD, RAB1B, RAB24, RAB5IF, RAB8A, RABAC1, RAC1P2, RBCK1, RCN3, RHOG, RIGI, RIN3, RNASE6, RNASEK, RNASET2, RNPEP, RNPEPL1, RP11-34P13, RP11-572P18, RP4-669L17, RPL21, RPL24,
RPL27, RPL30, RPL32, RPL35, RPL39, RPL41, RPL7, RPL9P8, RPS10, RPS11, RPS13, RPS14, RPS15A, RPS18, RPS20, RPS21, RPS26, RPS27, RPS29, RPS3A, RPS5, RPS9, RSAD2, RTF2, S100A11,
S100A12, S100A4, S100A6, S100A8, S100A9, S100P, S1PR4, SAMD9L, SAP25, SCAND1, SCO2, SECTM1, SELL, SERPINA1, SERPINB1, SERPING1, SH2B2, SH3BGRL3, SHFL, SHISA5, SHKBP1, SIGLEC1, SIGLEC10, SIGLEC14, SIGLEC7,
SIRPB1, SLC15A3, SLC16A3, SLC24A4, SLC67A1, SLPI, SLX1B, SMAP2, SMARCD3, SMIM1, SPATS2L, SPI1, SQOR, SSR2, SSR4, ST3GAL4, STAT2, STUM, STX10, STX5, STXBP2, SULT1A4, TAGLN2, TALDO1, TBXAS1,
TCIRG1, TFEB, TGM3, THOC5, TIGD3, TIMP1, TKT, TMEM120A, TMEM140, TMSB10, TNFAIP6, TNFRSF10C, TNFSF10, TNFSF13, TNFSF13B, TOM1, TOR1B, TP53I11, TPI1, TPPP3, TRAPPC1, TRAPPC5, TREM1, TREML1, TREX1,
TRIM21, TRIR, TSEN34, TSPAN7, TSPO, TST, TUBA1A, TUBA4A, TYMP, TYROBP, UBA52, UBC, UBE2L6, UBL5, UBL7, UBTD1, UBXN11, UNC93B1, UQCR11, UQCRC1, USF1, USP18, VPS28, VSIR, WARS1,
WAS, WASH7P, XAF1, XKR8, YIPF1, YIPF3, YPEL3, ZBP1, ZCCHC2, ZDHHC12, ZFHX3, ZNF385A, ZNF467, ZNF787, ZYX

Down-regulated or lower (495):
TMEM154, RPL13A, BACH1, EIF1, PABPC1, HNRNPA3, RESF1, OGFRL1, ANXA6, CARD8, MAN2A2, FYB1, ADAM19, VCAN, ILF3, GRK2, ATP8B2, SBNO2, DDX39B, MKNK2, RASSF5, FCGR3A, PICALM, DDX5, FKBP8,
HP1BP3, FGR, RAB11FIP1, ATM, HLA-DRB3, CD3E, FCMR, IL10RA, NOTCH2, ETS1, RAF1, RNF24, MYO1G, DNM2, TRBC2, IQSEC1, OGT, NIBAN1, ITM2B, SEC14L1, PTPRC, SUSD6, ACTN1, SFPQ, KDM6B,
ADD1, ZC3H11A, JAML, EZR, PCBP2, WNK1, FAM120A, ARHGAP45, MAP7D1, MME, CLEC7A, LBH, TRAC, MT-ND5, TAGAP, ACAP1, ZFP36L2, FUS, CREBBP, ANKRD11, WDR1, CBL, EWSR1, OSBPL8, MYO1F,
YWHAZ, ARL4C, INPP5D, SLFN5, CIRBP, CDC42SE2, IKZF3, MAP3K1, RPL19, FLNA, ACTR2, BAG6, CALM1, BCL9L, RPL4, LEF1, MCL1, PRKDC, AKNA, ACIN1, CD93, TRIM56, MS4A1, MAST3, ADIPOR1,
GRN, MAP4K4, CHD2, EVL, CDC42SE1, HAPSTR1, IL17RA, NKTR, KIF21B, STX16, PPP6R1, DAZAP2, SETD1B, CMTM6, HSPA1A, CTSS, SIRPA, PTPRE, TSPAN14, SETX, YBX1, AHNAK, PIK3IP1, PSAP, LYN,
STAT5B, SEMA4D, DGKA, RPL13, CSNK1D, MYH9, TLE3, MT-ND1, SLC25A37, NUFIP2, TRAF3IP3, NAIP, HDAC7, ADCY7, RERE, RBM5, RIPOR2, SF1, ELF1, TMEM259, ARHGAP30, ABHD2, LRP10, DDX6, NUP210,
ECE1, RASSF3, AP000769, NUMB, RPS2, ZNF217, RPL14, HNRNPA1, KLF2, TMEM63A, TMC8, PIM2, PRRC2A, PRKCB, NIN, IKZF1, CXCR4, CANX, FMNL1, LYST, ITK, SMG1, GRB2, ANPEP, EMB,
ABLIM1, IL7R, PTK2B, CSDE1, MSL1, MED13L, CCR7, IL16, PBXIP1, DENND2D, DGKD, GIMAP5, IL4R, NUMA1, FCN1, SLC38A1, IGHM, TMC6, NLRC5, TLN1, CAB39, LCP1, C6orf62, EIF4G2, VIM,
NLRP1, ST6GAL1, BRD2, CXCR2, ACTB, LAMP1, PIM1, EGLN1, ARPC5, NOTCH1, SNRK, OGA, LCP2, STK10, P2RY8, CSF2RB, RASSF2, MSN, ARID1A, GMIP, CYP4F3, PTBP3, SF3B1, EHD1, CTDSP2,
FNBP1, RBL2, DOCK2, HSP90AB1, IL32, RPS19, PADI2, RASA3, RSRP1, ATP1A1, RPL18, CD44, DCAF12, RCSD1, CD4, EIF3L, ARHGEF18, APLP2, ITGAM, SPOCK2, MBNL1, RPL28, PRRC2B, LENG8, ALAS2,
C5AR1, HNRNPA2B1, BTN3A2, RPL10A, CD46, PREX1, SDCBP, PPT1, ATG16L2, BCL2L1, LCK, BTG2, TRIM25, STAT6, MEGF9, CREB5, DMTN, ACAP2, RNF149, ADGRE5, SNRNP70, GCA, RASGRP2, MBP, WASH5P,
SUN2, HSPA8, SNRNP200, CYBB, HLA-E, LRRFIP1, ESYT2, PIEZO1, WASF2, SRRM2, MARCKS, DUSP6, GNB1, SLC2A3, UBE2D3, STK17B, MT-ND2, DDX3X, SARAF, MAPK1, ESYT1, CDC25B, SYNE2, NBEAL2, ZFP36,
RAD21, KMT2D, AKAP13, ACTR3, MXD1, DNAJC5, IGF2R, SSH2, SPTAN1, CCDC69, YWHAB, SON, DOCK5, LBR, CSK, CHST15, RNF10, MT-CO1, PAK2, KLF13, RBM38, NCOA4, TCF7, MMP25, PTPRJ,
SLC35E2B, PNRC1, MLLT6, AGO4, HNRNPL, CTSB, EEF1G, PTBP1, EEF1A1, CD6, SORL1, RPLP2, CD74, HIPK3, RACK1, KDM2A, GNAS, RNF44, BTN3A1, JAK1, MAPK14, HLA-A, ACSL1, SMCHD1, MPRIP,
RPL15, HBA2, PCBP1, PLEK, FPR2, TNRC18, NPIPB5, RPS3, CCDC88C, BASP1, LDLRAP1, HUWE1, TYK2, DDX17, ZAP70, ADD3, HNRNPU, SPEN, UBN1, ARHGEF1, TGOLN2, UBB, IL2RB, EEIG1, RPL3,
NBPF19, WDR26, TLE5, ELOVL5, NAMPT, KLF6, DENND3, PIK3R5, CELF1, RPL8, ATXN2L, CEBPB, STK4, SLC25A39, FCGR3B, PRKAR1A, ACTG1, JAK3, PCSK7, BAZ2A, ITPKB, CR1, MARF1, WIPF1, EP300,
SPN, MACROH2A1, CYLD, DOCK8, STK38, CFLAR, FLI1, CHD4, ARHGEF2, TXNIP, EEF2, SAMHD1, EIF4G1, CHD3, IRF1, RHOA, HNRNPUL1, PXN, SOD2, PDPR, PTEN, ARHGAP25, PLXNC1, MT-CYB, ZFP36L1,
STEAP4, SBF1, TGFBR2, DENND4B, TMBIM6, CELF2, PGGHG, PIK3CD, RPL7A, DIAPH1, GBP5, IVNS1ABP, LITAF, CCNI, PLCG1, LYZ, CYFIP2, EIF4B, PRRC2C, SLC4A1, ITGAX, RBM39, ADAM8, BCL6, CCNL2,
SLC6A6, BTG1, FGL2, PRPF8, MYADM, IDS, ARAP1, POLR2A, YBX3, LRRK2, CYTH1, TMSB4X, WDR82, S1PR1, CD164, LASP1, PLEC, ITGAL, ITGB2, PTMA, HNRNPDL, LPIN2, STAT3, FOSL2, ATP2A3,
CNN2, HNRNPH1, CORO1A, SLA, IL6R, SRSF5, EIF3A, CD247, IQGAP1, MGAM, MYO9B, HNRNPK, NONO, EPB41, GANAB, TNFAIP2, MACF1, MTPN, SLC12A6, HNRNPD
